Organism: Homo sapiens
Source: Harmonizome dataset CMAP Signatures of Differentially Expressed Genes for Small Molecules
Set type: small molecule perturbation
Association: gene-small molecule associations by differential expression of gene following small molecule perturbation
Measurement: gene expression by microarray

Increased expression (98):
KHK NUP50 SARM1 PTP4A3 ENTPD1 NOVA2 SPTBN1 BCAM PGAP4 LIG4 TCP10L3 CEP162 ZNF688 FOXE3 OBSCN FRS3 CYP2W1 WT1 DCN FOLH1 CFAP45 SDS HPCAL4 KIAA0040 TFPI
FH LY9 DAPK3 MRPL41 TMT1A IQCK PRDX2 FBXO31 ACOT11 TMOD1 FUBP1 DOCK6 DST DLC1 CEND1 NRL CPA4 PDE11A CDC5L IFNA14 B9D2 ZNF219 NF1 FNDC3A HOMER3
CYTH1 FOXRED2 MAP2K7 TRD STK17B NGF RASAL1 STS CREBZF VPS13A TK2 MFN2 GPR22 DCLK2 SGK2 PRKCA ABCA2 RBMS3 MDM2 FBXL7 TASL TRIM3 CPZ E2F4 MMP15
LRRC15 MFAP3L FGF5 WSB1 RNF6 SOS2 FLJ11710 GPR161 ADPRH TP53I11 MAP3K8 RAB11B PTPRH ZNF362 HEMK1 TTC12 CTSS AKR1C2 RAB3IL1 CISH GGA3 IRAK4 IRF4

Decreased expression (99):
- LYL1 (LYL1 basic helix-loop-helix family member)
- CTDP1 (CTD phosphatase 1)
- PLEKHM2 (pleckstrin homology and RUN domain containing M2)
- ZFYVE16 (zinc finger FYVE-type containing 16)
- PARPBP (PARP1 binding protein)
- ARMCX2 (armadillo repeat containing X-linked 2)
- BAHCC1 (BAH domain and coiled-coil containing 1)
- CDH10 (cadherin 10)
- FAM114A2 (family with sequence similarity 114 member A2)
- XPNPEP3 (X-prolyl aminopeptidase 3)
- HDAC9 (histone deacetylase 9)
- PAIP2B (poly(A) binding protein interacting protein 2B)
- KLF3 (KLF transcription factor 3)
- CRYBB2P1 (crystallin beta B2 pseudogene 1)
- FBXW7 (F-box and WD repeat domain containing 7)
- NME3 (NME/NM23 nucleoside diphosphate kinase 3)
- TNFRSF8 (TNF receptor superfamily member 8)
- LOC729164
- ZNF446 (zinc finger protein 446)
- CDH7 (cadherin 7)
- SOX12 (SRY-box transcription factor 12)
- TIGD6 (tigger transposable element derived 6)
- FANCC (FA complementation group C)
- PRR4 (proline rich 4)
- P3H4 (prolyl 3-hydroxylase family member 4 (inactive))
- ANXA2P1 (annexin A2 pseudogene 1)
- PID1 (phosphotyrosine interaction domain containing 1)
- LMNB1 (lamin B1)
- ZNF747 (zinc finger protein 747)
- BAAT (bile acid-CoA:amino acid N-acyltransferase)
- YOD1 (YOD1 deubiquitinase)
- PHKG2 (phosphorylase kinase catalytic subunit gamma 2)
- DDX6 (DEAD-box helicase 6)
- RGL2 (ral guanine nucleotide dissociation stimulator like 2)
- WNT10B (Wnt family member 10B)
- FOXN2 (forkhead box N2)
- CUL9 (cullin 9)
- PDE12 (phosphodiesterase 12)
- EFNA3 (ephrin A3)
- CPED1 (cadherin like and PC-esterase domain containing 1)
- CWF19L1 (CWF19 like cell cycle control factor 1)
- CHML (CHM like Rab escort protein)
- CBX7 (chromobox 7)
- ARHGEF16 (Rho guanine nucleotide exchange factor 16)
- SLC12A9 (solute carrier family 12 member 9)
- DBF4B (DBF4B-CDC7 kinase regulatory subunit)
- TMEM8B (transmembrane protein 8B)
- CCDC68 (coiled-coil domain containing 68)
- PLAC8 (placenta associated 8)
- PAK6 (p21 (RAC1) activated kinase 6)
- CD70 (CD70 molecule)
- TMEM53 (transmembrane protein 53)
- NT5M (5',3'-nucleotidase, mitochondrial)
- FAT4 (FAT atypical cadherin 4)
- KIFC1 (kinesin family member C1)
- CCT6B (chaperonin containing TCP1 subunit 6B)
- POLH (DNA polymerase eta)
- PACS1 (phosphofurin acidic cluster sorting protein 1)
- GLS2 (glutaminase 2)
- LIMS2 (LIM zinc finger domain containing 2)
- NAG18
- BAHD1 (bromo adjacent homology domain containing 1)
- PSMB8 (proteasome 20S subunit beta 8)
- CNTNAP3B (contactin associated protein family member 3B)
- FAAP100 (FA core complex associated protein 100)
- FUT1 (fucosyltransferase 1 (H blood group))
- MAP3K20 (mitogen-activated protein kinase kinase kinase 20)
- PRICKLE3 (prickle planar cell polarity protein 3)
- LOC390998
- STK16 (serine/threonine kinase 16)
- MTA2 (metastasis associated 1 family member 2)
- TMEM132A (transmembrane protein 132A)
- LZTR1 (leucine zipper like post translational regulator 1)
- SRD5A3 (steroid 5 alpha-reductase 3)
- FANCE (FA complementation group E)
- ODF2 (outer dense fiber of sperm tails 2)
- PELI1 (pellino E3 ubiquitin protein ligase 1)
- GTF2A1 (general transcription factor IIA subunit 1)
- H2AC15 (H2A clustered histone 15)
- STON1 (stonin 1)
- BTF3P12 (basic transcription factor 3 pseudogene 12)
- KDM7A (lysine demethylase 7A)
- HDAC7 (histone deacetylase 7)
- PGPEP1 (pyroglutamyl-peptidase I)
- STAG3L4 (STAG3 cohesin complex component like 4 (pseudogene))
- RELB (RELB proto-oncogene, NF-kB subunit)
- OSMR (oncostatin M receptor)
- VASH1 (vasohibin 1)
- SLC5A2 (solute carrier family 5 member 2)
- ROGDI (rogdi atypical leucine zipper)
- ZNF205 (zinc finger protein 205)
- SUGCT (succinyl-CoA:glutarate-CoA transferase)
- KBTBD4 (kelch repeat and BTB domain containing 4)
- SDC3 (syndecan 3)
- H1-3 (H1.3 linker histone, cluster member)
- DPY19L2P2 (DPY19L2 pseudogene 2)
- CD68 (CD68 molecule)
- HOXB9 (homeobox B9)
- FBRS (fibrosin)

Gene list: phenelzine-4538
